Set: Palomid-529
Species: Homo sapiens
Database: Enrichr library LINCS L1000 Chem Pert Consensus Sigs
Set type: genes differentially expressed after treatment with a drug or compound
Resource: https://maayanlab.cloud/sigcom-lincs/#/Download

Up-regulated or higher (248):
COL14A1, STAB1, LSM5, PPP1R14B, SLC30A1, FHOD1, PCOLCE, MX1, FXYD5, EGR1, ANK2, LRP8, RGS10, NID2, PHTF2, CP, ABCE1, TMEM176B, ELOVL1, ESF1, EGR3, SPON2, SRM, HMGCS1, EIF3B,
LGALS4, SCGB1D2, CXCL14, CCL19, SPRY4, G0S2, SERPINE2, SERPINF1, FGF13, IER5, DCLK1, DNAJB14, IARS2, GLRX2, SLC16A6, TPPP3, SH2B3, WTAP, NUP54, LMNA, ELOC, NPY, MTRR, IL13RA2, GAL,
TOB1, SPRY2, S100A11, SNAI2, KLK11, PDZRN3, DUSP4, PLEKHM1, PDGFA, HAUS3, IGF1, SCGB2A1, MGAT2, TYROBP, PSMC6, SLPI, TXNDC9, SLC25A32, TMEM158, ACVR1, SUCO, RPS4Y1, S100A4, KLK5, EGR2,
AHR, PTGDS, TRPV2, FOSL1, TMED5, AREG, SPP1, PDLIM4, TM4SF1, CYTL1, CD44, CD320, IGHMBP2, TFB2M, HOPX, ANPEP, AGPAT5, CILP, PLAT, YARS2, ESR1, RXYLT1, FRZB, TYMS, TMEM176A,
MRPS30, LAP3, IRAK1, MGLL, C7, LGALS3, MTDH, ENPEP, PDLIM3, RGS2, LY6E, HSD17B2, MRPL15, ANKRD11, TAC1, TUBA4A, APOD, DYRK3, SERPINA1, DDX39A, TSPYL5, PLCXD1, PHLDA2, HMG20B, ADAM9,
NSG1, PFDN4, COL3A1, HOXB6, SCAF4, IMP4, PDGFD, CTSD, TM9SF3, PRDX4, ZNF706, CLIC5, EPS8, KPNA2, DUSP6, FASTKD3, FBXO21, NRP1, MRPS2, RTN2, LRFN4, ELAC2, DPP4, PDPK1, IPO13,
LRRC17, NPY1R, ITGB2, MTERF3, SMTN, SRPX, UCHL3, TMEM123, COL16A1, PEG3, LGR4, UGT2B28, COL6A2, ENG, C1QB, RGS5, SCG5, ERGIC2, STEAP3, ACSL1, CCL20, NDUFAF4, FLRT3, UCP2, CD36,
LGALS3BP, TNFAIP6, TMEM70, PHLDA1, DBF4, SPON1, SLC75A1, SLITRK5, SMYD2, DUSP7, TIMM9, DEGS1, CEP170, LY96, NAA15, QPCT, ATP5ME, PPIF, GEM, RGS16, AMD1, KLF10, TIMP1, PLXNC1, SRD5A1,
MYC, MAEA, SLIRP, RRP15, CHST2, PLK2, CCNH, RUFY3, IL1RAP, CHI3L1, PCNA, ETS2, GPRASP1, HTRA1, STUB1, CCL21, NOTCH2NLA, DNM1L, CALCA, AGRN, OPN3, KCNE4, RPN1, CNIH1, ZNF586,
NEFM, AVL9, CALCB, PAEP, LIF, PELI1, LAMP5, TNC, SLC35F2, PTS, SLC20A1, MMP9, CYP3A5, PTP4A3, TSPAN4, NNMT, ZBTB18, COLEC11, EEF1E1, ISG15, GNG11, LPAR6, TIMM17B

Down-regulated or lower (246):
ABLIM1, CAPZB, SULF1, NDRG1, ADM, WIF1, ANP32A, TNFAIP8, RFC2, MGST3, ATP5F1B, ABHD17B, COG7, HSD17B4, RCAN1, CASP7, CASP2, NLRP2, HSPB1, MMP10, CNOT8, ELL2, PBX1, ANXA3, PLCB1,
TRAM1, SERPINB6, CSRP2, LRP4, ABHD4, DUSP1, SRC, SPOCK1, PKIG, STOM, NIPSNAP1, MAGEH1, CXADR, STC2, SELE, EPCAM, BANK1, SAT1, FHL1, CYB5B, MEF2C, TMPRSS2, AQP3, SYT17, LITAF,
KLF9, GSTA1, GSDMB, GPRC5A, E2F2, ALDH6A1, PDE8B, SLC6A8, MMP12, CES1, ADAM10, HACD1, ADGRG1, TPM2, HIPK3, CARMIL1, GPC3, ENPP4, CAST, APOBEC3B, GZMB, SCYL2, ALDH1A3, RARRES1, SERPINH1,
KIF5C, TNFSF10, ATG5, DLST, POSTN, CS, RAB38, KRT13, CEACAM6, FLNB, CLDN8, COG5, GDE1, GNA13, SPINT2, COLEC12, UNC13B, CYB5A, GNS, GLUL, PFKFB3, ALAD, FOXN3, PALLD, TF,
EMX2, S100A2, CCL5, TMEM268, ERAP2, PIP5K1B, BLNK, NOP53, HILPDA, MYO5C, SLC16A1, KLHL24, FOSL2, FLI1, RBBP4, HBB, PGC, IRF6, MICB, ESRP1, PLEKHB1, HDAC6, ITPR1, DAZAP2, NR3C1,
TARBP1, GSDME, AIM2, HBP1, FZD5, CDK14, SPRR3, ERBB4, AKAP12, APOL3, DNASE2, IGSF3, NEDD9, SPTBN1, LTA4H, BSPRY, PJA2, EGFL6, PRDX1, LBH, TBC1D31, ACSF2, AK4, FXYD3, TMSB15A,
KDM3A, NEBL, CD9, USP18, CSTA, IGLL1, GALNT12, CHEK1, DHRS3, MYB, CD2, GIMAP4, BAMBI, P4HA2, ADA, TUFT1, TKTL1, WWOX, USP11, RAB11FIP1, CYFIP1, CLEC2D, HSPA6, MYO6, KRT6A,
ATP5F1A, FAM171A1, DNTT, LMO4, ENO2, CKB, GDI2, SERPINI1, EFHD1, NHERF1, CLCA4, LOX, DDIT4, EFEMP1, TSPAN1, STXBP2, GZMH, GZMA, CYP4B1, RPS6KA2, SET, DRC9, TRAPPC3, RFC5, ATP9A,
GATA3, EIF2S3, CAV2, TTF1, TSC22D3, PDP1, ALDH5A1, YPEL5, IRS2, SCNN1A, ATP2B4, PTBP3, PGAP3, TPM4, SLC7A7, TGFBR2, DNMT3A, PDE4B, YPEL1, RAB25, LAMP3, NRN1, ME2, MAL, GRB7,
PHLPP1, SULT1E1, ATP6V1D, TMOD3, CAMK2N1, CTNNA1, GJA1, AUTS2, TRAK1, ALDH1A1, MXI1, COL4A5, ASCC1, ACKR3, PTGES, TFDP2, ZHX2, CCN2, ETHE1, RHOB, MKRN1
